CPC006 HCC515 24H-BRD-K94325918-10.0
Homo sapiens, Enrichr library LINCS L1000 Chem Pert

Set type: genes differentially expressed after treatment with a drug or compound
Resource: https://clue.io/

Up-regulated or higher (98):
ACTG1, ADCY2, ANP32A, ANP32E, AP1M2, APOBEC3A, APOE, ARHGAP28, ARHGEF3, ARHGEF9, ASRGL1, ATPAF2, BCR, BDH2, BMP7, C11ORF48, C2CD5, C5, CAPZA2, CAV2, CCDC30, CCL18, CCL25, CCNG2, CCR9,
CD244, CD52, CD99, CDADC1, CDC42BPA, CDH15, CDH3, CDHR1, CEP135, CEP76, CEP83, CHRNA9, COL8A2, CPA4, CRHR1, CROCC, CT62, CTF1, CYP2J2, DCAF10, DDO, DLG3, DNAH9, DOCK4, DRD2,
DYNC2LI1, DYNLT1, EEF1D, ELAVL1, EPOR, ERAP1, ERLIN1, FAM149B1, FAM153A, FERRY3, FGD1, FOXRED2, GPC1, GPSM3, GRID2, GZMA, HECW1, HLF, HNF4G, HSD17B11, INO80B, JPT2, JUN, MAIP1, MAP2K5,
MNAT1, NALF1, NPC1, PDIA3, PHKB, PLXNA1, PMM2, POLD4, POLE2, PPARG, PTK2B, PWP1, RAD51C, RBM15B, RBMX, RHOA, RRP8, SH3BP5, SYK, SYNGR3, THAP11, UBQLN2, UNC93B1

Down-regulated or lower (162):
ATP5MJ, CWH43, IFI44L, AFF1, PSMD10, ASCL1, IL27RA, BTD, KIFBP, ARID5B, ITSN1, GLRX, CTNNA1, GPRASP3, PAF1, ELK4, PRKACA, FOLH1, DNASE2, TFAP2A, LAMA3, CR2, BZW1, SEC61A2, DDX47,
CMPK1, CXCR4, APMAP, PAFAH1B3, COPZ1, SHC1, ANKRD2, NRIP3, ARL1, MTA1, ENPP1, ZNF787, OR7C1, DUSP7, FOXM1, CDC27, IFT81, ANO10, TRAPPC6A, ACADL, FXYD3, PPFIBP2, KLHL22, AHCYL2, BCL6,
CIAPIN1, SMYD3, FUBP1, ALDH6A1, AKTIP, AKT1, B4GALT3, CNOT4, HEG1, CDKL3, CRK, CLN3, CCL8, APAF1, EML3, GFPT1, MELK, SYNRG, GPATCH3, RETREG2, CDC42, CCDC91, TRIM2, PEX11A, KDR,
ADGRE3, ZNF287, NR4A3, H2AC4, ADGRA2, PGRMC1, TMEM230, CCL22, CDKN2D, HESX1, HLA-DRA, ARAP3, ZNF862, CD24, IGF1R, H2AC6, IKBKE, NRP1, CAPN9, CRISP3, IER3IP1, HMGN5, NAV2, GPR161, ANAPC5,
GPX7, CLEC1B, GATA1, CACNA1I, DBR1, PTK2, GTF2E2, DUSP3, AMD1, CDC16, SNTB2, OXCT1, ABCE1, INTS9, ZNHIT6, POP4, CENPC, TIMM17B, NRCAM, ZNF79, DNAJC9, DSP, ALDOA, SACK1E, FKBP1A,
TENT4A, ZSCAN18, ZSCAN5A, ZNHIT2, PTPN21, RRN3, ACTA1, FLJ42627, EED, XBP1, DCAKD, ZNHIT3, LDAH, DNAH6, LSR, ARMH3, HSPH1, CDC14B, RNF128, ACTR5, CENPN, APOA1, CLEC16A, HUS1, CDC25C,
BTBD7, ADCK2, ZSCAN2, ATP6V1D, ATP8B4, PPIA, ABCC6, APPBP2, RPL39L, ABHD5, BCL7A, POU3F2
